AE-85-KE62_1uM
Homo sapiens, Harmonizome dataset NIBR DRUG-seq U2OS MoA Box Gene Expression Profiles

Dose=1uM, Belinostat, Apoptosis Inducers;HDACs;Histone Deacetylase 2 (HDAC2) Inhibitors;Histone Deacetylase 1 (HDAC1) Inhibitors;Angiogenesis Inhibitors targeting HDAC1, HDAC2, HDAC9, HDAC5, HDAC7, HDAC8, HDAC11, HDAC10 (Novartis, 6918638)

Link: https://pubchem.ncbi.nlm.nih.gov/compound/6918638
Set type: drug perturbation
Association: gene-drug perturbation associations by differential expression of gene following drug perturbation
Measurement: gene expression by RNA-seq

Increased expression (285):
MT2A, JPT1, MT1X, ATP6V0B, TIMP1, CLU, TMEM205, STMN4, ATOX1, IL18, TNFSF9, POLR2L, MT1E, ZNHIT1, TMPRSS9, IRGM, PRDX1, MSRB1, ELOB, HSPA1A, COTL1, BLVRB, RPL28, CITED2, DNAI1,
RHOF, COX6A1, MICA, LMNA, SHC1, FXYD1, HES7, RPL18, ZNRD2, SF3B5, HBA2, FSCN1, PIKFYVE, PGK1, GNB1L, CCDC85B, ASMTL, FAM89B, CDC20, CARD19, CKB, GSN, CIB1, CD70, PCSK1N,
SLC25A21, NAA38, GRN, IFI30, ETHE1, IER3, ISG15, RPLP2, PLK3, KRT17, CSRP1, A1BG, PLOD1, ADAMTS17, ATP6V0D1, ATP5F1D, RPS5, DCTN3, CDC37, NDUFB10, CLTB, IFT22, SYT5, CCL20, UPP1,
RNF181, PPM1J, HPCAL1, REEP6, DOCK4, COX5B, UBXN1, PTGS1, DRAP1, PLEC, SFTPA2, SYP, KRTAP2-3, HLA-A, FRMD8, AVPI1, ABHD2, BCL2L12, FXYD7, AAMDC, ARID5A, PNPLA2, TUSC2, ROPN1L, LAMTOR2,
PDLIM4, SMIM29, CHID1, MYL12B, TMEM179B, PPP1R35, P4HB, POLR2F, PPP1R18, MS4A15, C1QL1, NCAM1, CDK5R2, TTC9B, NFKBIE, RPS18, MAML3, DUSP5, TALDO1, MYL12A, JMJD6, SIRT2, GDE1, CALU, MAP1LC3B,
TUBA4A, CCN2, SDC4, IMPA2, NANS, DYNLT3, MVB12A, TRAM1L1, TMEM256, KCNQ2, VKORC1, RUNDC3A, CYSTM1, EFNA3, TAC4, RUVBL1, GCAT, TRAPPC1, NAA10, PXDN, ITM2C, ARHGAP9, RNASEK, JUP, FHOD1,
TSPAN7, ATP5MC3, UBB, TPSB2, PPP3CA, GNAI2, LAMP1, PRADC1, VAT1, C11orf24, LOC112694756, PPP1R3C, ATG101, RTN2, C19orf53, CAMK2N1, HSD17B10, MYEOV, RPS15, BOLA2B, FBL, RAB24, CTSB, CBR1, RAB7A,
MICU1, DPCD, CCND3, HBEGF, HPCAL4, GPAA1, FTCD, MORN2, WDR46, APLP1, TBC1D2, PSMD3, NPC2, RNF138, TRAF1, LAYN, RPL8, RRAS, SOD2, SGTB, MAX, FAM185A, EHBP1L1, UBE2QL1, SLC25A39,
ADRM1, DUSP12, MFGE8, PMM1, CPLX1, ETV5, EGFL7, GPX4, CALN1, TMEM259, PRKCG, MKNK2, FLYWCH2, SMARCA5, HLA-B, VGF, NFASC, SLC2A1, CHPF, PODXL, TMEM52, OAZ1, GPRC5A, CAMK2N2, CAP1,
NDUFB7, NDUFAF3, SLC48A1, MFSD2B, PIH1D1, OXLD1, CYB5R1, GSTP1, AP1B1, HMGA1, GUK1, RSPH1, PRDX5, FLNC, LPCAT3, NDUFA3, SNRPD2, TSEN34, WHRN, KDM1A, BSG, TRPV2, SEMA7A, TMEM255B, STX10,
SH2D3C, SLC17A5, TCEA2, CIAO2B, PTHLH, NOSIP, RAB26, MT1H, HLA-E, SIRT4, METRN, PTRH1, ZNF114, BCAS4, FAM187A, PHACTR1, RIC1, EIF3C, CMTR1, PLEKHF1, CHST2, ENO2, EPAS1, BNIP3, CLBA1,
RHBDD2, CIAO1, TXNIP, MPZL1, PPP1R16A, HOOK2, SMAP2, SLC27A1, ROGDI, MRPL41

Decreased expression (365):
SERPINH1, AP1M2, TRIP6, HDGF, TPM1, TYMS, NUPR1, PDLIM1, CTSC, CLPTM1L, SUMO2, EDN2, DTYMK, TUBA1B, PCLO, C5orf46, IRAK1, GTF3C6, SMARCB1, PCBD1, NEK6, CXCL14, UNKL, STMN1, S100A2,
CIRBP, SRSF2, VPS35L, ANAPC16, KRT75, RCN1, GNAS, PHF19, NDUFB2, HAPLN1, CCDC102A, TIMCC, C1orf53, TUBB, DGCR8, TMSB4X, ADI1, RAN, ACKR3, COMT, TNS1, MRPS16, UQCC2, MTHFD2, TRPM2,
COL1A1, TNNT2, FUCA2, NNMT, FSTL1, ZXDB, SNX5, NPM1, KCNJ3, RBX1, SRI, COMMD7, HRCT1, SYTL1, CCDC80, CRYAB, BIRC5, ID3, C12orf57, SGCB, MAP3K7CL, CHCHD5, SLC12A7, CCDC9B, CSE1L,
PTRHD1, DHRS4, PSORS1C1, BID, DMKN, LANCL2, RAB32, ANP32B, NME1-NME2, SDC2, ARPC1B, SPC25, CZIB, PSMB5, EIF4G2, PMF1-BGLAP, LIMD1, LYPD1, ACOT4, CKS1B, LSM7, SUGCT, UNG, HIGD2A, NUDT15,
AVEN, CHD3, IFITM3, ORC6, CSDE1, LTBP3, C19orf33, WNT11, BCAP29, ANXA8L1, CENPM, CDCA5, GNB1, BORCS7, HINT1, GXYLT2, GSDMD, HDDC2, ACOT1, CENPN, DMAC2, TNNT1, SCARA3, SETMAR, PLK2,
CALM2, TUBA1C, MAB21L4, SYNPO, SUN3, ST20-MTHFS, PARVA, FKBP9, MCM3, NREP, BRD8, PSMB6, ZFR, RABIF, RBM8A, CBX5, TGFB1I1, ZKSCAN2, BMP7, PNN, CDK4, HNRNPC, ID1, YAP1, EMP3,
SDR39U1, IVNS1ABP, TOE1, RAB15, DUS3L, KLK6, PBRM1, MAP3K20, PAGE2B, PCLAF, EIF1, EPB41L3, KIF4A, JDP2, DNAJC5, SMG9, VSTM1, LIF, UBE2V1, KEAP1, KPNB1, HOMER3, DNPH1, COL16A1, NBAS,
MAGED1, PRKACB, HCFC1, CCDC22, UNC13D, ATP5MF, PNMA6A, WNT5B, DSN1, DDX60L, ITGAE, SEPHS1, PDLIM2, DYNLL1, NUCKS1, TP53I3, EIF2D, GSG1, NASP, RBP1, NR2C2, FIS1, CC2D2A, GP6, ZNF580,
ESPL1, ECSIT, DERA, LOXL1, PLPP4, SORBS3, TRIM16, OXCT1, IL7R, VOPP1, TNS3, ATN1, FIZ1, GLS2, RBBP8, REPIN1, KAT2A, UPF3A, GPC6, RXYLT1, PHLDB1, MORF4L1, ST6GALNAC5, ZNF280D, ANO2,
NDUFS2, UBE2C, SRSF3, OLFML3, SELENOH, BEX2, STRA6, TNRC18, KRT80, DYSF, SRSF7, CCNB2, TAX1BP3, MRPS7, MFAP2, MOV10, NME4, TAF9, ASXL1, CMBL, NT5C, TMEM18, DNAJB12, NQO1, HJURP,
UBE2Z, ZBED3, THBS1, XBP1, MARVELD1, MAIP1, FMC1-LUC7L2, WASHC2C, CAMK1, AXL, STARD8, PSMD7, SHISA5, NCF2, TXNDC5, MICALL1, MCM6, MAPK1IP1L, MOB3B, CREB3L1, LCTL, SLC7A11, FOXM1, POLR2M, RHNO1,
NAP1L1, PON2, HDGFL3, DNAJC9, NPPB, C22orf39, KIRREL3, NUF2, ANAPC15, TMPO, LYRM4, RPL39L, SRSF5, ABCB7, RNF7, HNRNPAB, GLI3, SGPL1, LY6K, PLCE1, CGGBP1, DIS3L, IPO4, GPR176, KCNMA1,
GCFC2, ADGRG1, PTGFRN, ENOSF1, PSMB2, KAZN, DNAJA1, ITGB2, AOX1, DTX3, USF3, TYW3, NSD2, SOAT2, ZNF853, PTPN18, MATN2, TMED1, DNMT1, PPIA, NDUFC1, UQCR10, CASP4, ALPL, MRPL58,
MRPL15, F12, ATMIN, TPST1, R3HCC1L, ERFE, SMYD2, PSMC3, FAM171A1, TIMELESS, ZNF74, ZNF771, RBM3, SDC1, PSMC5, TGFBR3L, BEX3, ERLIN1, CCNB1, PEF1, DMAC2L, RPL22L1, ZNF428, FANCL, CIZ1,
BCAT1, PRKAA1, MARCKSL1, SPAG7, RCC1L, FEN1, TAGLN, PHGDH, TOMM22, RECQL, IAH1, SHISA9, MISP, TOMM5, PCBP2
